# CPC014 HT29 6H-stk249718-10.0

Organism: Homo sapiens
Source: Enrichr library LINCS L1000 Chem Pert
Set type: genes differentially expressed after treatment with a drug or compound
Resource: https://clue.io/

Up-regulated or higher (63):
- ITGB4 (integrin subunit beta 4)
- CEP72 (centrosomal protein 72)
- SH3BP5 (SH3 domain binding protein 5)
- HOMER2 (homer scaffold protein 2)
- KDM4A (lysine demethylase 4A)
- NPEPL1 (aminopeptidase like 1)
- GPR22 (G protein-coupled receptor 22)
- ALG12 (ALG12 alpha-1,6-mannosyltransferase)
- IFT81 (intraflagellar transport 81)
- APOE (apolipoprotein E)
- IFNGR1 (interferon gamma receptor 1)
- C5 (complement C5)
- AMDHD2 (amidohydrolase domain containing 2)
- CD44 (CD44 molecule (IN blood group))
- AK2 (adenylate kinase 2)
- HSP90B1 (heat shock protein 90 beta family member 1)
- SLC14A2 (solute carrier family 14 member 2)
- APBA1 (amyloid beta precursor protein binding family A member 1)
- CCDC59 (coiled-coil domain containing 59)
- SPINK2 (serine peptidase inhibitor Kazal type 2)
- DUSP5 (dual specificity phosphatase 5)
- TJP1 (tight junction protein 1)
- UTP14A (UTP14A small subunit processome component)
- ARHGAP28 (Rho GTPase activating protein 28)
- HSPA1L (heat shock protein family A (Hsp70) member 1 like)
- PATJ (PATJ crumbs cell polarity complex component)
- ERG (ETS transcription factor ERG)
- NPTN (neuroplastin)
- DICER1 (dicer 1, ribonuclease III)
- CACNB2 (calcium voltage-gated channel auxiliary subunit beta 2)
- RPA1 (replication protein A1)
- LMAN1 (lectin, mannose binding 1)
- NOTCH1 (notch receptor 1)
- REEP4 (receptor accessory protein 4)
- JPT2 (Jupiter microtubule associated homolog 2)
- PPP1R14B (protein phosphatase 1 regulatory inhibitor subunit 14B)
- PRPF18 (pre-mRNA processing factor 18)
- ANGPT2 (angiopoietin 2)
- FOXC2 (forkhead box C2)
- MELK (maternal embryonic leucine zipper kinase)
- SOX11 (SRY-box transcription factor 11)
- TCF12 (transcription factor 12)
- HEMK1 (HemK methyltransferase 1, mitochondrial release factors N(5)-glutamine)
- IGHM (immunoglobulin heavy constant mu)
- ADH5 (alcohol dehydrogenase 5 (class III), chi polypeptide)
- ZNF586 (zinc finger protein 586)
- C11orf71 (chromosome 11 open reading frame 71)
- COCH (cochlin)
- HSPH1 (heat shock protein family H (Hsp110) member 1)
- LAP3 (leucine aminopeptidase 3)
- UBQLN2 (ubiquilin 2)
- CYP51A1 (cytochrome P450 family 51 subfamily A member 1)
- TM4SF1 (transmembrane 4 L six family member 1)
- NOSIP (nitric oxide synthase interacting protein)
- TAF4 (TATA-box binding protein associated factor 4)
- PTK2B (protein tyrosine kinase 2 beta)
- PRCP (prolylcarboxypeptidase)
- SIRT3 (sirtuin 3)
- HNF4G (hepatocyte nuclear factor 4 gamma)
- LSM14A (LSM14A mRNA processing body assembly factor)
- FAIM (Fas apoptotic inhibitory molecule)
- ISYNA1 (inositol-3-phosphate synthase 1)
- IL22RA1 (interleukin 22 receptor subunit alpha 1)

Down-regulated or lower (17):
ADCY9, AFM, BAX, C6orf62, CACNB1, CGREF1, CHD3, CHRNB1, COMMD4, CPS1, CPS1-IT1, DENR, EGFR, EYA2, G3BP1, SMNDC1, TMCO1
